Erythromycin_NCI-H661
Homo sapiens, Harmonizome dataset Tahoe Therapeutics Tahoe 100M Perturbation Atlas

Erythromycin perturbation in NCI-H661 cell line (Tahoe Therapeutics)

Set type: drug perturbation
Association: gene-drug perturbation associations by differential expression of gene following drug perturbation
Measurement: gene expression by RNA-seq

Increased expression (100):
- VIM (vimentin)
- PABPC1 (poly(A) binding protein cytoplasmic 1)
- HSP90AB1 (heat shock protein 90 alpha family class B member 1)
- RPS6 (ribosomal protein S6)
- TMSB10 (thymosin beta 10)
- TOP2A (DNA topoisomerase II alpha)
- HSPD1 (heat shock protein family D (Hsp60) member 1)
- NUCKS1 (nuclear casein kinase and cyclin dependent kinase substrate 1)
- NPM1 (nucleophosmin 1)
- ATP5F1B (ATP synthase F1 subunit beta)
- PTMA (prothymosin alpha)
- CENPF (centromere protein F)
- RPS16 (ribosomal protein S16)
- ARL6IP1 (ARL6 interacting reticulophagy regulator 1)
- RPS12 (ribosomal protein S12)
- MKI67 (marker of proliferation Ki-67)
- MDK (midkine)
- RPS2 (ribosomal protein S2)
- TUBA1B (tubulin alpha 1b)
- HSP90AA1 (heat shock protein 90 alpha family class A member 1)
- B2M (beta-2-microglobulin)
- YES1 (YES proto-oncogene 1, Src family tyrosine kinase)
- RPL11 (ribosomal protein L11)
- BAZ2A (bromodomain adjacent to zinc finger domain 2A)
- CKAP2 (cytoskeleton associated protein 2)
- RPL5 (ribosomal protein L5)
- RPLP1 (ribosomal protein lateral stalk subunit P1)
- YWHAZ (tyrosine 3-monooxygenase/tryptophan 5-monooxygenase activation protein zeta)
- RPS8 (ribosomal protein S8)
- RTN4 (reticulon 4)
- RPL12 (ribosomal protein L12)
- SMC4 (structural maintenance of chromosomes 4)
- YBX1 (Y-box binding protein 1)
- RPS19 (ribosomal protein S19)
- TMSB4X (thymosin beta 4 X-linked)
- PFN1 (profilin 1)
- RPL7 (ribosomal protein L7)
- KHDRBS1 (KH RNA binding domain containing, signal transduction associated 1)
- HMGB2 (high mobility group box 2)
- EIF5B (eukaryotic translation initiation factor 5B)
- RPL23 (ribosomal protein L23)
- HNRNPU (heterogeneous nuclear ribonucleoprotein U)
- SRSF11 (serine and arginine rich splicing factor 11)
- RAI1 (retinoic acid induced 1)
- RPL35A (ribosomal protein L35a)
- EIF2S3 (eukaryotic translation initiation factor 2 subunit gamma)
- TOMM20 (translocase of outer mitochondrial membrane 20)
- EEF2 (eukaryotic translation elongation factor 2)
- PSMA7 (proteasome 20S subunit alpha 7)
- NAP1L1 (nucleosome assembly protein 1 like 1)
- CFL2 (cofilin 2)
- RPS3 (ribosomal protein S3)
- H1-4 (H1.4 linker histone, cluster member)
- EEF1A1 (eukaryotic translation elongation factor 1 alpha 1)
- CALR (calreticulin)
- EPRS1 (glutamyl-prolyl-tRNA synthetase 1)
- TPX2 (TPX2 microtubule nucleation factor)
- NR2F1 (nuclear receptor subfamily 2 group F member 1)
- SERF2 (small EDRK-rich factor 2)
- FBXO17 (F-box protein 17)
- EIF1 (eukaryotic translation initiation factor 1)
- RPL19 (ribosomal protein L19)
- EIF4G1 (eukaryotic translation initiation factor 4 gamma 1)
- RPL30 (ribosomal protein L30)
- RPS14 (ribosomal protein S14)
- ZNF292 (zinc finger protein 292)
- PDCD5 (programmed cell death 5)
- THBS1 (thrombospondin 1)
- HMGB1 (high mobility group box 1)
- KPNB1 (karyopherin subunit beta 1)
- EEF1G (eukaryotic translation elongation factor 1 gamma)
- ACTR2 (actin related protein 2)
- PABPN1 (poly(A) binding protein nuclear 1)
- LYPLA1 (lysophospholipase 1)
- EIF4G2 (eukaryotic translation initiation factor 4 gamma 2)
- SMC1A (structural maintenance of chromosomes 1A)
- TPM3 (tropomyosin 3)
- DIAPH3 (diaphanous related formin 3)
- GARS1 (glycyl-tRNA synthetase 1)
- RPLP2 (ribosomal protein lateral stalk subunit P2)
- EIF2S2 (eukaryotic translation initiation factor 2 subunit beta)
- MTDH (metadherin)
- DEK (DEK proto-oncogene)
- CCT5 (chaperonin containing TCP1 subunit 5)
- RPL26 (ribosomal protein L26)
- ARID4B (AT-rich interaction domain 4B)
- RPL27A (ribosomal protein L27a)
- FBL (fibrillarin rRNA 2'-O-methyltransferase)
- RPL36 (ribosomal protein L36)
- YWHAE (tyrosine 3-monooxygenase/tryptophan 5-monooxygenase activation protein epsilon)
- VAPA (VAMP associated protein A)
- HNRNPDL (heterogeneous nuclear ribonucleoprotein D like)
- GAPDH (glyceraldehyde-3-phosphate dehydrogenase)
- PSMD14 (proteasome 26S subunit, non-ATPase 14)
- RPL34 (ribosomal protein L34)
- ANXA1 (annexin A1)
- RPS24 (ribosomal protein S24)
- KIF5B (kinesin family member 5B)
- TPT1 (tumor protein, translationally-controlled 1)
- POLR2B (RNA polymerase II subunit B)

Decreased expression (100):
- COL11A1 (collagen type XI alpha 1 chain)
- CDH6 (cadherin 6)
- ERBB4 (erb-b2 receptor tyrosine kinase 4)
- CTNNA2 (catenin alpha 2)
- IMMP2L (inner mitochondrial membrane peptidase subunit 2)
- ROBO1 (roundabout guidance receptor 1)
- FNDC3B (fibronectin type III domain containing 3B)
- NTM (neurotrimin)
- COL5A2 (collagen type V alpha 2 chain)
- CDH10 (cadherin 10)
- CADM2 (cell adhesion molecule 2)
- ADGRL2 (adhesion G protein-coupled receptor L2)
- SEMA3C (semaphorin 3C)
- MED13L (mediator complex subunit 13L)
- HDAC9 (histone deacetylase 9)
- HS3ST5 (heparan sulfate-glucosamine 3-sulfotransferase 5)
- RBMS3 (RNA binding motif single stranded interacting protein 3)
- ADGRV1 (adhesion G protein-coupled receptor V1)
- MYO10 (myosin X)
- PARD3B (par-3 family cell polarity regulator beta)
- RAPGEF2 (Rap guanine nucleotide exchange factor 2)
- TRPS1 (transcriptional repressor GATA binding 1)
- NEBL (nebulette)
- LRRC4C (leucine rich repeat containing 4C)
- PCLO (piccolo presynaptic cytomatrix protein)
- BACH2 (BACH transcriptional regulator 2)
- PCDH9 (protocadherin 9)
- PGAP1 (post-GPI attachment to proteins inositol deacylase 1)
- PRELID2 (PRELI domain containing 2)
- SLC5A3 (solute carrier family 5 member 3)
- DYRK1A (dual specificity tyrosine phosphorylation regulated kinase 1A)
- ANK2 (ankyrin 2)
- PLPP1 (phospholipid phosphatase 1)
- TRIO (trio Rho guanine nucleotide exchange factor)
- ITGAV (integrin subunit alpha V)
- PHIP (PHIP subunit of CUL4-Ring ligase complex)
- KCTD16 (potassium channel tetramerization domain containing 16)
- RBM20 (RNA binding motif protein 20)
- SMG1 (SMG1 nonsense mediated mRNA decay associated PI3K related kinase)
- DOCK5 (dedicator of cytokinesis 5)
- HCN1 (hyperpolarization activated cyclic nucleotide gated potassium channel 1)
- UBR5 (ubiquitin protein ligase E3 component n-recognin 5)
- TENM3 (teneurin transmembrane protein 3)
- ZEB2 (zinc finger E-box binding homeobox 2)
- IGF1R (insulin like growth factor 1 receptor)
- RERE (arginine-glutamic acid dipeptide repeats)
- GPC3 (glypican 3)
- UTRN (utrophin)
- SAMD4A (sterile alpha motif domain containing 4A)
- KDM3A (lysine demethylase 3A)
- FOXP2 (forkhead box P2)
- CTNNA3 (catenin alpha 3)
- TSC22D2 (TSC22 domain family member 2)
- RALGAPA1 (Ral GTPase activating protein catalytic subunit alpha 1)
- STRN3 (striatin 3)
- NCAM2 (neural cell adhesion molecule 2)
- BMPR1A (bone morphogenetic protein receptor type 1A)
- USP25 (ubiquitin specific peptidase 25)
- DSCAM (DS cell adhesion molecule)
- TENM2 (teneurin transmembrane protein 2)
- CHD1 (chromodomain helicase DNA binding protein 1)
- MAML2 (mastermind like transcriptional coactivator 2)
- VPS13B (vacuolar protein sorting 13 homolog B)
- ATXN2 (ataxin 2)
- SMURF2 (SMAD specific E3 ubiquitin protein ligase 2)
- USP34 (ubiquitin specific peptidase 34)
- NCOA2 (nuclear receptor coactivator 2)
- CSMD3 (CUB and Sushi multiple domains 3)
- SIPA1L3 (signal induced proliferation associated 1 like 3)
- DYNC2H1 (dynein cytoplasmic 2 heavy chain 1)
- ARID2 (AT-rich interaction domain 2)
- HS6ST2 (heparan sulfate 6-O-sulfotransferase 2)
- NF1 (neurofibromin 1)
- PICALM (phosphatidylinositol binding clathrin assembly protein)
- TOX (thymocyte selection associated high mobility group box)
- CDH19 (cadherin 19)
- ANKRD33B (ankyrin repeat domain 33B)
- RAB30 (RAB30, member RAS oncogene family)
- HMCN1 (hemicentin 1)
- SLIT2 (slit guidance ligand 2)
- ZNF217 (zinc finger protein 217)
- NIPBL (NIPBL cohesin loading factor)
- GALNTL6 (polypeptide N-acetylgalactosaminyltransferase like 6)
- ARHGAP32 (Rho GTPase activating protein 32)
- DENND1A (DENN domain containing 1A)
- TMTC2 (transmembrane O-mannosyltransferase targeting cadherins 2)
- ARB2A (ARB2 cotranscriptional regulator A)
- MRPS6 (mitochondrial ribosomal protein S6)
- KMT2E (lysine methyltransferase 2E (inactive))
- GULP1 (GULP PTB domain containing engulfment adaptor 1)
- SREBF2 (sterol regulatory element binding transcription factor 2)
- CUX1 (cut like homeobox 1)
- TANC2 (tetratricopeptide repeat, ankyrin repeat and coiled-coil containing 2)
- HSP90B1 (heat shock protein 90 beta family member 1)
- GBE1 (1,4-alpha-glucan branching enzyme 1)
- NHSL1 (NHS like 1)
- NBAS (NBAS subunit of NRZ tethering complex)
- WSB1 (WD repeat and SOCS box containing 1)
- PBX3 (PBX homeobox 3)
- PTPRJ (protein tyrosine phosphatase receptor type J)
